Gene set: Srsf6 Regulated Involved Repair GSE138636 1
Species: Homo sapiens
Database: Enrichr library RNAseq Automatic GEO Signatures Human
Study: GSE138636
Set type: genes differentially expressed between conditions of a GEO RNA-seq study

Up-regulated or higher (250):
ABCF2, ABHD17AP3, AC005822.1, ACTB, ADPRHL1, AHSA1, AKAP1, AKR7A2P1, AMIGO2, AMOTL2, ANP32B, ANXA10, ANXA8, AP1M2, ARHGDIA, ASAH2B, ATG101, ATP5MC1, B4GALT1, BAG1, BCLAF1, BTF3, C19orf53, C1QBP, CATSPER1,
CCN1, CCN2, CD44, CD59, CDK5R1, CLDN19, CLP1, CLPTM1L, CLTB, CTAGE7P, CTBP1, CTC-250P20.2, CTD-2349B8.1, DAQB-143M3.10, DDX11L1, DDX24, DDX47, DIABLO, DIPK1B, DUSP7, DYRK1A, EIF3CL, EIF3D, EIF3I, EIF4A1,
EIF4A3, ELOA, ENO1P3, EPS8L1, ESAM, EXO1, FASTKD4, FBXL3, FBXO5, FEN1, FERMT2, FFAR1, FOSL1, FRMD6, FSD2, FSTL3, GAPDHP62, GEMIN4, GKN2, GNL2, GPER1, GPR17, GPRIN1, HGFAC, HLA-DPB2,
HMGA2, HNRNPA3P6, HNRNPD, ID3, IER5, IFIT2, IKBIP, ILF2, IMPDH1P10, INO80B-WBP1, INTS5, IWS1, JADE1, JPT1, KCNJ12, KPNA2, KRI1, KRT17, KRT18, KRT8P50, KTI12, LBH, LRFN4, MAP1S, MAPRE1,
MCTS1, MED10, MED17, METAP2, MISP, MRFAP1, MRM1, MRPL15, MRPL51, MRPL54, MRPS7, MSN, MT-ATP6, MT-ATP8, MT-CO1, MT-CO2, MT-CO3, MT-CYB, MT-ND1, MT-ND2, MT-ND3, MT-ND4, MT-ND4L, MT-ND5, MT-ND6,
MTATP6P1, MTCO1P12, MYEOV, MYL12B, NACA, NOL9, NOP16, NSA2, NSDHL, NTMT1, NUCLEOLIN, NUP62, ODC1, OMP, OVCA2, P2RY11, PAFAH1B2, PALM2AKAP2, PDLIM1, PEA15, PELO, PELP1, PGAM1, PIGW, PLAUR,
PLD6, PLK2, POGLUT3, POLE3, POLR1G, POP7, PPP1R26, PPP2CA, PRCC, PRNP, PRPF8, PRSS23, PSMD2, PUM3, PUS3, QRFP, RAB4A, RALGAPA1P1, RAN, RBM14, RBM4, RBMX, RFWD3, RIOK2, RND3,
RNPS1, RP11-124L9.1, RP11-134F2.8, RP11-1415C14.4, RP11-15K19.2, RP11-432B6.3, RP11-466H18.1, RP11-572P18.1, RPL17-C18orf32, RPL5, RPL6, RPL7A, RPS15, RSL1D1, RTN4, S100A11, S100A2, SACK1D, SAFB, SART3, SBDS, SF1, SF3B3, SF3B4, SH2D5,
SIGMAR1, SIRT1, SLC25A6P3, SLFNL1, SMG8, SMN1, SON, SOWAHC, SRRT, SRSF2, SRSF3, SRSF6, STARD7, STYXL1, SUMO2, TAF13, TAGLN, TATDN2, TCOF1, TFIP11, TGFB1, THBS1, THRAP3, TM4SF1, TM4SF19-DYNLT2B,
TM9SF1, TMED2, TMSB10, TNFRSF21, TNRC18P1, TOMM6, TP53INP1, TPST1, TRIM11, TUBA4A, TUBB, TUBB6, U2AF2, UNG, WDR43, YBX1, YWHAE, ZMPSTE24, ZNF212, ZNF275, ZNF296, ZNF574, ZNF622, ZNF777, ZNF804A

Down-regulated or lower (250):
ABCA1, ABCA2, ABCA7, ABCG1, ABHD2, ABHD3, AC011330.5, AC084219.2, AC092881.1, AC096949.1, AC104073.1, AC136352.3, AC243687.1, ACAD11, ACAP3, ACSS2, ACTG1P10, ADGRB2, AHRR, AKAP11, ANKRD36B, ANKRD36C, ARHGEF4, ARIH1, ASAP3,
ATF3, ATG16L2, ATM, BCAN, BCL3, BEND3P3, BIRC3, BRWD3, BUB1B-PAK6, C11orf71, C3, CA5B, CACNA1H, CAMK2N1, CASTOR3P, CBS, CCDC180, CCDC40, CCDC57, CDK18, CEBPG, CEP97, CH17-64J14.4, CHM, CHTF18,
CLIP2, CLSTN3, COL4A3, CORO6, CSPG4, CTC-260F20.3, CTC-295J13.3, CTC-429P9.4, CTH, CYCSP24, CYP1B1, CYSLTR1, DAPK1, DAPK2, DCUN1D4, DDI2, DENND4A, DIP2A, DMXL1, DNAH1, DNHD1, DRC2, DSEL, EEIG1, EFHC1,
EGFL8, ELF3, ELOA3P, EML6, ENTPD3, ENTPD5, ERV3-1, ESPN, EYA4, F11R, FAM156B, FBLN2, FFAR4, FLYWCH2, FOS, FOXN1, FSTL4, GABRE, GARIN4, GH1, GOLGA6L5P, GOLGA8B, GRB7, GSTM2, H2AC19,
H4C14, H6PD, HACE1, HEATR5A, HERC1, HERC2P2, HERC2P3, HES7, HLA-K, HNRNPA1P7, HOXA10-HOXA9, HPCAL4, HSPA12A, IFT80, IKBKGP1, INPP4A, KANSL1L, KIAA0513, KRR1P1, KRT39, KSR1, KYNU, LAMA5, LANCL1, LLGL2,
LPP, LRRC20, LRRC37A4P, LSM12P1, LURAP1, LYPLAL1, LYST, MAGEB17, MAPK8IP3, MEGF6, MFSD6, MSH5, MTMR9LP, MUC16, MUC5AC, N4BP3, NBEAL1, NEBL, NFKB2, NLRC5, NLRP1, NSFP1, OBSCN, OTULINL, PAG1,
PALM2AKAP2, PAPLN, PAQR5, PBX1, PC, PCDH1, PCYOX1L, PDK4, PEDS1-UBE2V1, PGAP3, PGM3, PITPNM2, PKD1P6, PLD1, PLXNA3, POLK, PPFIA4, PPL, PPP1R9A, PPT2-EGFL8, PSMB9, PTGS1, PTPN13, PTPN3, PTPRJ,
PURA, RAB43, RALGAPA1, RAP2C, RAPGEF1, RASGEF1B, RBCK1, RCBTB1, RGL3, RHEBP1, RND1, RNPC3, RP11-1212A22.1, RP11-1212A22.4, RP11-1415C14.3, RP11-235E17.2, RP11-33B1.1, RP11-514P8.6, RP11-57A19.4, RP11-75L1.2, RP11-958N24.1, RP4-539M6.19, RP4-583P15.15, RP5-1021I20.4, RP5-1061H20.3,
RSPH3, SCAI, SEMA6B, SH2D3C, SH3BP2, SH3GLB2, SLC12A7, SLC16A7, SLC25A29, SLC5A3, SLC6A14, SLC6A6, SLF1, SLFN5, SNX4, SPINK13, SPIRE2, ST6GAL1, STARD8, STAT2, STIMATE-MUSTN1, STRA6, SV2B, SYNE2, TCP11L2,
TMEM161B, TMEM178B, TMPRSS3, TNFSF15, TNS1, TOP6BL, TPCN1, TRIM66, TSC1, TTBK2, TTLL3, UBE2H, UBN2, VPS13C, WDR5B, XRRA1, XYLT1, YTHDF1, ZBTB20, ZBTB25, ZBTB37, ZBTB8A, ZNF8, ZNF81, ZNF891
